LJP007 A549 24H-WZ-4002-10
Homo sapiens, Enrichr library LINCS L1000 Chem Pert

Set type: genes differentially expressed after treatment with a drug or compound
Resource: https://clue.io/

Up-regulated or higher (22):
- RAP1GAP (RAP1 GTPase activating protein)
- INSIG1 (insulin induced gene 1)
- AKR1C2 (aldo-keto reductase family 1 member C2)
- AKR1C1 (aldo-keto reductase family 1 member C1)
- IDH1 (isocitrate dehydrogenase (NADP(+)) 1)
- BST2 (bone marrow stromal cell antigen 2)
- SCD (stearoyl-CoA desaturase)
- SLC7A7 (solute carrier family 7 member 7)
- ADGRG2 (adhesion G protein-coupled receptor G2)
- DPYSL2 (dihydropyrimidinase like 2)
- HMOX1 (heme oxygenase 1)
- TPP1 (tripeptidyl peptidase 1)
- ELOVL6 (ELOVL fatty acid elongase 6)
- ANXA4 (annexin A4)
- DHCR7 (7-dehydrocholesterol reductase)
- ALDOC (aldolase, fructose-bisphosphate C)
- MSMO1 (methylsterol monooxygenase 1)
- VAT1 (vesicle amine transport 1)
- SORL1 (sortilin related receptor 1)
- PRUNE2 (prune homolog 2 with BCH domain)
- FADS1 (fatty acid desaturase 1)
- QPRT (quinolinate phosphoribosyltransferase)

Down-regulated or lower (7):
- CCN1 (cellular communication network factor 1)
- CCN2 (cellular communication network factor 2)
- CXCL12 (C-X-C motif chemokine ligand 12)
- GRWD1 (glutamate rich WD repeat containing 1)
- KIF20A (kinesin family member 20A)
- TGM2 (transglutaminase 2)
- TSPAN4 (tetraspanin 4)
